Organism: Homo sapiens
Source: Enrichr library Drug Perturbations from GEO
Set type: genes differentially expressed after treatment with a drug or compound
Resource: http://www.ncbi.nlm.nih.gov/geo/

Up-regulated or higher (250):
LOC100509911, FGR, C3AR1, CD180, CFI, SLC14A1, MIR570HG, DEFA3, SLC35G2, HBD, S100P, XK, STAT4, HBA1, ROBO1, MLLT11, MYLIP, UBASH3A, MYL4, JCHAIN, WDFY3, LOC100288893, N4BP2, WT1-AS, APOC1,
SLC7A11, CYTOR, USP45, LOC100507455, PSMD6-AS2, LOC285957, ANK1, SAP30L-AS1, ARL17B, LIAT1, TAS2R10, CCL4, MAP3K21, WASF3, LOC100272216, SLC28A3, NMU, DPP10-AS1, MMP1, DPY19L2, FST, HNRNPU, RUNX1-IT1, GJD2, GOLGA4,
LOC100507670, TEKT4P2, MROCKI, FZD3, PTGS2, LOC100131303, LINC02899, DCANP1, SRSF4, SEC24D, KIF28P, PLS1, PF4, TTC8, GZMB, S100A12, ZNF516, ABCA1, SND1-IT1, ST6GALNAC1, PLXNC1, ABCG2, SPDYE1, MAL, GAPDHP62,
PSAT1, RNF32-DT, RPGR, LOC100507424, VWDE, CCL3, TNFAIP6, RBPMS2, HYMAI, FN1, KIAA1328, P2RX5, DPP10, NECAB1, IGF2R, COL6A5, EPR1, PGM5-AS1, IGHG2, SEC31B, ST6GALNAC3, LINC00520, LOC100286909, TSC1, NXN,
LOC100507100, CXCL8, WDR17, SAMD9L, PLEK2, TUBB2B, KEL, GCLM, LINC02603, LAMC1, NUDT11, CCDC112, OFD1, DNAAF3, CHAC1, HSPA4L, AHSP, CH25H, GCSAML-AS1, RHAG, SMAD9, EPCAM, TSIX, NPIPB5, SEC14L1P1,
LINC01410, PKLR, LOC100133315, UCA1, CHRM3-AS2, TTC13, NLRP2, ME1, CRYGD, ZNF112, SYCP2L, C19orf84, SYT2, SPAG1, TTF1, HBG2, HSH2D, RPA4, OLFM4, LOC114224, CFAP44, MAFIP, HOXA1, ITGB7, ANXA1,
INTU, VLDLR, ARHGAP42, MYOC, TRIM6, LOC101928134, XIRP1, AGAP4, RPS16P5, SLC15A2, MIRLET7D, LRRC37A2, IER3, SLPI, LINC00960, HBBP1, L3MBTL4, DEFA4, LOC100505956, VPS37A, DCN, APBA2, DDR2, PCAT18, ABCC5,
MCOLN2, ITLN1, COL3A1, TUBB2A, HBB, MGC12488, UBE2E2, BAG2, SHTN1, ASS1, EPB42, UCHL1, LDLRAD3, RFESD, LOC100289230, LOC729218, KIZ, CCL20, FAM219A, TRIB2, LRRC34, LOC100131564, COL6A3, HSPA1A, LHX4-AS1,
FRMD3, CAPRIN2, IFI44, LOC100505656, SCARNA2, ANO5, MIR646HG, ADD2, FOSB, CXCL5, SIRAL2, REV3L, LOC100507273, PURA, PTPN13, PLEKHM3, GOLGA8B, PLEKHG1, LOC100506076, SLC51A, DOCK3, LOC100510649, FLJ32255, PCOLCE2, SLAIN1,
RETN, RBM11, RNF139-DT, CEP170B, LOC100131015, NTS, HMOX1, PARP8, CEP15, VMP1, POLQ, DPEP3, HSPBAP1, ANKRD36B, XIST, CYP26B1, DDX11L2, GOLGA6L5P, ZNF215, RYR3, IL1R2, LINC01215, SPTA1, MIR22HG, PIR

Down-regulated or lower (350):
FMOD, CRHBP, LOC100130992, WDR43, MGMT, COLQ, ENPEP, P2RX7, FBXL19, ARL15, SETP4, TNFSF4, COL2A1, ADA2, PTP4A3, MYCT1, MIX23, MAGED4B, IFI6, OSBPL6, HNRNPH1, GPAT2, CYP51A1, H3C10, H2AC6,
LOC100996579, GP9, PPP1R16B, HSPA2, PAX8-AS1, FES, TMEM200A, CD14, FSCN1, MRAP2, MPPED2, THBS1, TP53, LOC100506882, DAPK1, STT3A, SH2D2A, MAMDC2, ENPP5, PTGFRN, ANGPT2, NPTN-IT1, RGS18, LOC100507328, GASK1B,
TMEM98, ADRA2A, EGFL7, ALOX12, RYR2, IGF2BP2, DNAJC3, SPATC1L, PTX3, MOK, H2BC9, NRXN2, CARMIL1, CYP1A1, NUCB1, SOSTDC1, FLI1, CCDC3, MVD, TMEM45A, SLITRK5, CFD, DAD1, CASP2, PROS1,
SMARCA1, CD37, NR1H3, ZCCHC2, NAALADL1, PTH2R, TSLP, MAF, SOWAHC, DUSP5, CDC42-IT1, FERMT1, RPL39L, CEBPE, LOC100510175, UST, CACNA2D4, FGF13, IL12RB2, S100A16, CDC42SE1, SEPTIN5, GK, F2R, SLC39A7,
TXNIP, GNG11, HLA-DQB1, ALKAL2, SEPTIN1, LIMS3-LOC440895, ZBTB16, MAN1A1, PIK3AP1, MS4A2, GBP2, TSPAN4, FUZ, NEXN, DEFB1, ST3GAL1, IFITM1, GNAI1, SPHAR, CHRM3, POLRMT, GCOM1, LOC100510495, MED18, PPBP,
CRIP1, WDR6, LRRC4, CRYM, OPHN1, ZNF808, ROBO3, GDF1, MAP4K2, CTSW, PDGFRA, FGD5, SLC35E2A, TSPYL5, GPRASP1, ABCC4, PLTP, DDX17, SULT1C4, CELA2A, TTC29, PRKACB, HMGCS1, HPGD, ZNF610,
PIK3R3, FAM171A1, ALYREF, LOC100507286, FGF14-AS2, NOX3, FXYD6, SPI1, ACSM3, KRT18, NPR3, TDRD9, P3H4, ACCS, BAX, PDGFD, CORO1B, HGF, ARHGDIA, GSTM4, LYZ, ATAD3B, CCDC125, FUT7, NTRK1,
LIMD2, MARCHF2, CTNNB1, ROR1, LY6G5C, MMRN1, CELA2B, RFPL1S, CMTM5, BSG, SBNO2, CAPN11, BTBD2, ID2, ALDH16A1, AP5B1, MPIG6B, NIPSNAP3B, GLCE, LRATD2, SCHIP1, LGALSL, LINC00467, RTN4R, CLHC1,
LUM, ADAMDEC1, MPG, RPS6KB2, H2AC14, TMEM259, SLC18A2, CNST, RASA4CP, HEMGN, LOC100134445, STXBP6, OLFML2B, TCN1, ATP2A3, PSENEN, SEPTIN10, PTMS, PLS3, CALCRL, LY6E, CDC42, TRBC1, F2RL2, LOC100133583,
ZBTB6, ALDH1B1, KCNJ12, YWHAE, TM7SF2, PRRG4, PRMT7, DEPP1, C9orf43, HMCN1, LOC339803, GBP4, SACK1A, MYOM1, TMEM120A, KL, BACH2, ZBTB45, EMILIN1, ESAM, ADAM15, ANKRD20A3P, AEBP1, ZMAT5, SMKR1,
GTF2I, PBX1, FGD3, SRD5A3, LAMTOR4, NEFH, CCDC50, RAMP1, CENPB, OSTF1, SPINK4, SAMD13, ACOT4, RAC3, CTHRC1, PPP1R16A, CLMB, MORF4L2, MEG8, LOC100507039, MZB1, FNBP1L, DNAJC14, H2BC12L, GGTA1P,
ZNF257, SOD2, NOG, EIF2S3, ARPC4, MTURN, CNN3, CCDC15, TMEM51, DNLZ, DTWD2, LOC100505976, WNT8A, HENMT1, TMEM71, CALN1, ACOT2, ZNF702P, KLRG1, PRO2964, TAX1BP3, CDKAL1, CDH9, FSTL1, HSPB1,
EVA1C, LINC01106, MT-ND6, MMEL1, SERPINH1, LSS, BMX, ACTL10, GIMAP7, PRTFDC1, BANF1, H2BC7, NPW, SPAG6, TEAD4, LTBP1, ITGA6, PRKAG2-AS1, WFDC1, LPAR5, WIPF3, ST6GAL1, SLC1A6, THOP1, CAV1,
RAP2B, HOMER3, TLE5, THOC6, ZNF521, TM4SF1, TMEM158, SIPA1L2, ATP1B1, CDKN1C, PPP1R10, LAMB2, SUMF2, SERPINI1, IL20, SPARC, MAFB, URB1-DT, SLC67A1, MPZL2, ST6GAL2, LOC729887, CRKL, FAAP24, DNAJC17

Set: fenretinide DB05076 human GSE17480 sample 2529
Study: GSE17480
